Set: VDR
Species: Homo sapiens
Database: Harmonizome dataset CM4AI KOLF21J CRISPRi Gene Perturbation Atlas
Description: vitamin D (1,25- dihydroxyvitamin D3) receptor. This gene encodes the nuclear hormone receptor for vitamin D3. This receptor also functions as a receptor for the secondary bile acid lithocholic acid. The receptor belongs to the family of trans-acting transcriptional regulatory factors and shows sequence similarity to the steroid and thyroid hormone receptors. Downstream targets of this nuclear hormone receptor are principally involved in mineral metabolism though the receptor regulates a variety of other metabolic pathways, such as those involved in the immune response and cancer. Mutations in this gene are associated with type II vitamin D-resistant rickets. A single nucleotide polymorphism in the initiation codon results in an alternate translation start site three codons downstream. Alternative splicing results in multiple transcript variants encoding different proteins. [provided by RefSeq, Feb 2011] (NCBI Entrez Gene Database, 7421)
Set type: gene perturbation
Association: gene-gene perturbation associations by differential expression of gene A following perturbation of gene B
Measurement: gene expression by RNA-seq

Increased expression (179):
HRG, DIRAS2, CIITA, SIGLEC9, HSD3B2, PAX4, DSG3, OR2J3, SLC25A41, SOX18, CARD16, NAPSA, TMEM212, SBK3, LOC390937, RLBP1, OR4N2, SECTM1, TNFSF10, TRIM74, FAM81B, OR56A5, TDO2, CYP7A1, ETV7,
ZAP70, ATOH7, BHMT2, GIMD1, TREML2, DLX4, UMODL1, SPP2, CYP4F12, TRPV6, OTUD6A, TCAF2, PCDHA3, PTPRH, TEX101, TRIM31, C1QTNF9B, PKD2L1, SPRR2B, FRG2C, SCEL, ST6GALNAC1, EIF4H, GBP4, ERVW-1,
LORICRIN, FREY1, H3C3, ZNF593OS, C1orf232, RBM33-DT, GNG14, SLC25A2, GC, DSG1, COXFA4L2, C3orf80, FCER2, DMBX1, IL4, AWAT1, SLAMF1, APOBEC1, LYLDT1, FGFBP2, WNT9B, POP7, HNF1A, LRRN4CL, HTR3B,
TBX10, CIMIP2C, TEX19, AKR7A3, KCNA6, C7orf33, PRH2, CCL27, CGB7, CTSW, F13B, LRRC46, VHLL, TIGIT, KRT13, EDN2, SCNN1B, GP5, DSC1, C20orf144, CYP24A1, NPBWR1, TEX12, WFDC5, SPATA31A1,
ZC3H11D, C11orf97, EBLN1, FGG, CST1, OR4D2, CEACAM16, KIF4B, IL21, EOMES, PGPEP1L, OR4M2, FOXG1, NPC1L1, TMEM52B, PRG2, R3HDML, WFDC11, ANXA2R, MB, BTG4, DHRS9, ORM2, TMPRSS15, PATE1,
RNF224, FUT6, PLA2G12B, DCT, KCNJ15, CLCA4, TRIM7, NUTM2A, CYP2D6, PSMA1, RRP1, SUPT4H1, C1orf74, TMEM222, HLA-C, WDR5, NEGR1, CEP112, HSPA1A, YIPF6, BAHCC1, BBS9, GPI, EIF3B, LOC102723564,
ANKRD34B, TXNDC9, NDST4, RPL12, RPL39L, PLPP5, VIT, IL23A, IFITM1, NME1, NMT1, RPS3, MAST4, RCC2, GUK1, NAMPT, SLC47A2, PHYHIPL, NDUFA11, TTC14, ZNF71, TM2D2, TXN2, MRPL9, LURAP1,
GUCA1A, COQ9, GK5, ARHGAP24

Decreased expression (96):
- OPRL1 (opioid related nociceptin receptor 1)
- PF4V1 (platelet factor 4 variant 1)
- TGM1 (transglutaminase 1)
- SYCP2 (synaptonemal complex protein 2)
- FAM3D (FAM3 metabolism regulating signaling molecule D)
- DDX5 (DEAD-box helicase 5)
- TMEM40 (transmembrane protein 40)
- CCR6 (C-C motif chemokine receptor 6)
- KCNK9 (potassium two pore domain channel subfamily K member 9)
- EXTL1 (exostosin like glycosyltransferase 1)
- ZC2HC1B (zinc finger C2HC-type containing 1B)
- TP53INP2 (tumor protein p53 inducible nuclear protein 2)
- CSNK2A3 (casein kinase 2 alpha 3)
- ARSI (arylsulfatase family member I)
- PNMA5 (PNMA family member 5)
- BAAT (bile acid-CoA:amino acid N-acyltransferase)
- PRELP (proline and arginine rich end leucine rich repeat protein)
- TCP11 (t-complex 11)
- BMP3 (bone morphogenetic protein 3)
- SPHK1 (sphingosine kinase 1)
- KLLN (killin, p53 regulated DNA replication inhibitor)
- AIPL1 (AIP like 1 HSP90 co-chaperone)
- SERPINB11 (serpin family B member 11)
- IDO2 (indoleamine 2,3-dioxygenase 2)
- KLK15 (kallikrein related peptidase 15)
- AMIGO1 (adhesion molecule with Ig like domain 1)
- ZAR1L (zygote arrest 1 like)
- ASB9 (ankyrin repeat and SOCS box containing 9)
- MESP1 (mesoderm posterior bHLH transcription factor 1)
- SLC4A1 (solute carrier family 4 member 1 (Diego blood group))
- APOBEC3A (apolipoprotein B mRNA editing enzyme catalytic subunit 3A)
- OPRM1 (opioid receptor mu 1)
- HAO2 (hydroxyacid oxidase 2)
- DRC1 (dynein regulatory complex subunit 1)
- H4C12 (H4 clustered histone 12)
- FAM131C (family with sequence similarity 131 member C)
- LIME1 (Lck interacting transmembrane adaptor 1)
- GZMM (granzyme M)
- CLRN1 (clarin 1)
- TDRD10 (tudor domain containing 10)
- RSPH10B (radial spoke head 10 homolog B)
- CDH19 (cadherin 19)
- ANKRD44 (ankyrin repeat domain 44)
- FCRL5 (Fc receptor like 5)
- SLC46A3 (solute carrier family 46 member 3)
- LMNTD2 (lamin tail domain containing 2)
- BBS1 (Bardet-Biedl syndrome 1)
- HCK (HCK proto-oncogene, Src family tyrosine kinase)
- TNFRSF1B (TNF receptor superfamily member 1B)
- SH3PXD2A (SH3 and PX domains 2A)
- MEP1B (meprin A subunit beta)
- AXL (AXL receptor tyrosine kinase)
- CHRM5 (cholinergic receptor muscarinic 5)
- INO80C (INO80 complex subunit C)
- USP39 (ubiquitin specific peptidase 39)
- CFAP126 (cilia and flagella associated protein 126)
- CEP19 (centrosomal protein 19)
- CC2D2B (coiled-coil and C2 domain containing 2B)
- DCDC2C (doublecortin domain containing 2C)
- CHCHD3 (coiled-coil-helix-coiled-coil-helix domain containing 3)
- PTBP3 (polypyrimidine tract binding protein 3)
- STPG4 (sperm-tail PG-rich repeat containing 4)
- FUBP3 (far upstream element binding protein 3)
- MIIP (migration and invasion inhibitory protein)
- TLE6 (TLE family member 6, subcortical maternal complex member)
- DEPP1 (DEPP autophagy regulator 1)
- CSMD2 (CUB and Sushi multiple domains 2)
- SDHD (succinate dehydrogenase complex subunit D)
- RAD51C (RAD51 paralog C)
- SLC35G2 (solute carrier family 35 member G2)
- ANAPC10 (anaphase promoting complex subunit 10)
- ZNF471 (zinc finger protein 471)
- CD83 (CD83 molecule)
- NLRC4 (NLR family CARD domain containing 4)
- IRAK3 (interleukin 1 receptor associated kinase 3)
- SFTPD (surfactant protein D)
- RAPGEF2 (Rap guanine nucleotide exchange factor 2)
- RIPOR3 (RIPOR family member 3)
- SMC2 (structural maintenance of chromosomes 2)
- TRIM11 (tripartite motif containing 11)
- PRKG1 (protein kinase cGMP-dependent 1)
- IL21R (interleukin 21 receptor)
- PROC (protein C, inactivator of coagulation factors Va and VIIIa)
- SHISAL2B (shisa like 2B)
- TEAD4 (TEA domain transcription factor 4)
- TOP6BL (TOP6B like initiator of meiotic double strand breaks)
- PSTK (phosphoseryl-tRNA kinase)
- DENND1B (DENN domain containing 1B)
- ACAD10 (acyl-CoA dehydrogenase family member 10)
- TMEM225B (transmembrane protein 225B)
- TMEM255A (transmembrane protein 255A)
- SPRYD4 (SPRY domain containing 4)
- SPRED1 (sprouty related EVH1 domain containing 1)
- WRNIP1 (WRN helicase interacting protein 1)
- CNTD1 (cyclin N-terminal domain containing 1)
- ICOSLG (inducible T cell costimulator ligand)
